Gene set: LJP008 HA1E 24H-methylstat-10
Species: Homo sapiens
Database: Enrichr library LINCS L1000 Chem Pert
Set type: genes differentially expressed after treatment with a drug or compound
Resource: https://clue.io/

Up-regulated or higher (77):
AKR1B10 ALDH1A1 AMDHD2 AREG ASPH CALCRL CD52 CDKN1A CERS6 CHI3L1 CHST15 CLCA1 CPA3 CPD CREG1 CTSL CYP1B1 DHRS7 DLK1 DUSP6 F2RL1 FCGBP FOXG1 FTH1 GDF15
GPC1 GPX4 HLA-DPA1 HMGA2 HMOX1 HOXA5 HTATIP2 ID1 IFITM1 KRT20 LRP4 MAP4K4 MAPKAPK3 MBOAT7 MERTK MMD MTSS1 MUC2 ORAI3 PBX3 PDGFD PEG10 PHGDH PLIN2 PLPP2
PNKP PTPRO RAB13 RBM47 RGS2 RPS27L RXRA SDC1 SERPINE2 SESN1 SFN SHC1 SIRT3 SLC1A1 SLC67A1 SLC7A11 SPINK4 SQSTM1 TCF7L2 TFAP2B TGFBR2 TIMP1 TPP1 USP7 VAT1
XIST ZMAT3

Down-regulated or lower (80):
- CAP2 (cyclase associated actin cytoskeleton regulatory protein 2)
- CXCL9 (C-X-C motif chemokine ligand 9)
- PRDX2 (peroxiredoxin 2)
- YWHAE (tyrosine 3-monooxygenase/tryptophan 5-monooxygenase activation protein epsilon)
- DMTF1 (cyclin D binding myb like transcription factor 1)
- NR2F2 (nuclear receptor subfamily 2 group F member 2)
- SLC16A3 (solute carrier family 16 member 3)
- CRLF1 (cytokine receptor like factor 1)
- S100B (S100 calcium binding protein B)
- FLNA (filamin A)
- ENO1 (enolase 1)
- RAD23B (RAD23 nucleotide excision repair protein B)
- PFKFB3 (6-phosphofructo-2-kinase/fructose-2,6-biphosphatase 3)
- LMNB1 (lamin B1)
- RTN1 (reticulon 1)
- IGFBP5 (insulin like growth factor binding protein 5)
- MSLN (mesothelin)
- MS4A6A (membrane spanning 4-domains A6A)
- P3H2 (prolyl 3-hydroxylase 2)
- FGL2 (fibrinogen like 2)
- RCAN1 (regulator of calcineurin 1)
- SNX10 (sorting nexin 10)
- NREP (neuronal regeneration related protein)
- S100A9 (S100 calcium binding protein A9)
- BCAT1 (branched chain amino acid transaminase 1)
- COXFA4L2 (cytochrome c oxidase hypoxia associated subunit FA4L2)
- RPS4Y1 (ribosomal protein S4 Y-linked 1)
- GPRC5A (G protein-coupled receptor class C group 5 member A)
- PRC1 (protein regulator of cytokinesis 1)
- CXCL10 (C-X-C motif chemokine ligand 10)
- SLC2A1 (solute carrier family 2 member 1)
- MGP (matrix Gla protein)
- GBP1 (guanylate binding protein 1)
- AK4 (adenylate kinase 4)
- CCNA2 (cyclin A2)
- TPM4 (tropomyosin 4)
- TUFT1 (tuftelin 1)
- LMO4 (LIM domain only 4)
- ACTB (actin beta)
- NMU (neuromedin U)
- BIRC5 (baculoviral IAP repeat containing 5)
- SLC6A14 (solute carrier family 6 member 14)
- IGFBP3 (insulin like growth factor binding protein 3)
- TOP2A (DNA topoisomerase II alpha)
- TAGLN2 (transgelin 2)
- SLC4A4 (solute carrier family 4 member 4)
- LOX (lysyl oxidase)
- BCL2A1 (BCL2 related protein A1)
- KIF20A (kinesin family member 20A)
- HK2 (hexokinase 2)
- HCAR3 (hydroxycarboxylic acid receptor 3)
- USP1 (ubiquitin specific peptidase 1)
- ANXA3 (annexin A3)
- IL1RN (interleukin 1 receptor antagonist)
- GPATCH8 (G-patch domain containing 8)
- IDO1 (indoleamine 2,3-dioxygenase 1)
- TMEM47 (transmembrane protein 47)
- NUSAP1 (nucleolar and spindle associated protein 1)
- TRIB2 (tribbles pseudokinase 2)
- PEA15 (proliferation and apoptosis adaptor protein 15)
- P2RY14 (purinergic receptor P2Y14)
- CP (ceruloplasmin)
- PWP1 (PWP1 homolog, endonuclein)
- TWF1 (twinfilin actin binding protein 1)
- RGS4 (regulator of G protein signaling 4)
- DAAM1 (dishevelled associated activator of morphogenesis 1)
- DDX3Y (DEAD-box helicase 3 Y-linked)
- CADM1 (cell adhesion molecule 1)
- LYZ (lysozyme)
- HLA-DQB1 (major histocompatibility complex, class II, DQ beta 1)
- KRT16 (keratin 16)
- NEDD9 (neural precursor cell expressed, developmentally down-regulated 9)
- COPS7A (COP9 signalosome subunit 7A)
- PGK1 (phosphoglycerate kinase 1)
- CCT2 (chaperonin containing TCP1 subunit 2)
- CCL2 (C-C motif chemokine ligand 2)
- PLOD2 (procollagen-lysine,2-oxoglutarate 5-dioxygenase 2)
- BNIP3 (BCL2 interacting protein 3)
- PKM (pyruvate kinase M1/2)
- ODC1 (ornithine decarboxylase 1)
